Organism: Homo sapiens
Source: Enrichr library LINCS L1000 CRISPR KO Consensus Sigs
Set type: genes differentially expressed after knockdown, knockout, mutation or overexpression of the named gene
Resource: https://maayanlab.cloud/sigcom-lincs/#/Download

Up-regulated or higher (245):
ACAT2, ACYP1, ADD3, ADGRE1, ADI1, ADORA2B, AKR1C3, AKT3, ALCAM, ALDH1A1, ALG8, APOC1, APOO, ARHGAP15, ARL3, ASH2L, ATP5F1C, ATP8B1, B4GAT1, BAMBI, BBOX1, BCL11A, BCL2A1, BHMT, BIRC5,
BMP4, BPHL, BTK, C1QBP, CALM3, CASP1, CASP10, CCL20, CCL5, CCNA2, CD2, CD200, CD300A, CD3D, CD4, CD48, CD69, CD9, CDC42, CDKN3, CEBPA, CEBPD, CEMIP, CETN2, CGRRF1,
CKS2, CMC2, CNIH1, COA1, COA3, COG7, COMMD10, COMMD8, COMMD9, COPS4, CPVL, CRELD2, CRIPT, CRNKL1, CRYL1, CST7, CSTA, CSTF3, CTNNB1, DCK, DCXR, DET1, DIPK1A, DLGAP5, DPEP1,
DPYD, DUSP22, EAF2, EIF4A3, ERAP2, ERI2, ERLIN2, ESD, EVI2A, F2RL1, FAM171A1, FAM234B, FAR2, FBXL2, FCGBP, FERMT1, FGFR4, FST, FYB1, GALNT1, GATA6, GCA, GDF3, GINS1, GLDC,
GLT8D1, GMDS, GPN3, GPX1, GPX2, GSTA4, GSTO1, HMGCR, HPGDS, HTRA1, ICAM2, ICAM3, IER3IP1, IFITM2, IFRD2, IFT20, IFT52, IL10RB, IL2RG, ITGAE, ITGB3BP, KCTD12, LACTB2, LAGE3, LCN2,
LCP2, LILRA2, LIPA, LRRC15, LRRC17, LSM1, LSM2, LST1, LTA4H, LTBP1, LXN, LYL1, LYPLA1, LYRM4, LYZ, MAD2L1, MAGEH1, MAL, MLF1, MLX, MMP12, MNAT1, MRPL17, MRPL39, MRPL48,
MRPS10, MRS2, MS4A6A, MUC4, MYB, MYCL, MYH10, NAT1, NAV3, NDUFA7, NDUFAB1, NEK4, NELL1, NID2, NPIPB3, NPRL2, NQO1, NSL1, NXT1, PAK1IP1, PCTP, PCYOX1L, PI3, PLAC8, PLPBP,
POLB, POLE2, PPP2R3C, PPP3CB, PPT1, PRDX4, PRKAR2B, PRPF4, PSMB3, PSMD10, PSME1, PTPRD, PTTG1, PTX3, RARRES1, RDH11, REEP5, RGS10, RGS4, RHOT1, RMND1, RNF144A, RPA3, RPL36, RPP40,
RPS5, S100A8, S100A9, SAR1B, SDHAF3, SELL, SELPLG, SF3B5, SFRP4, SIRT5, SIVA1, SKP1, SLA, SLC15A2, SLC17A3, SLC44A4, SLIRP, SNCA, SNRPG, SORL1, SPINT2, SRGN, SSR1, STEAP1, SULF1,
TCEAL1, TENT5C, TEX30, THAP1, THBS1, THBS2, TIMM22, TMEM106C, TMEM14A, TMEM14B, TMEM168, TMEM38B, TMEM50B, TRMT2B, TSPO, TXNDC9, UBE2NL, UCHL3, VCAM1, WDR3

Down-regulated or lower (240):
ACADVL ACSL1 ACTA1 ACTC1 ACTN4 AKT1 AMDHD2 AMOTL2 ANKLE2 ANKRD11 APLP2 APOD AQP1 AQP3 ARHGEF40 ARNT2 ARPP19 ASAP1 ASNS ASS1 ATXN7 AZGP1 BCAP31 BMP2 BRD4
BTBD3 CA2 CADM1 CCN3 CCNL2 CD209 CD40 CDC34 CDK17 CDKN1A CEBPB CHAC1 CHGB CHN1 CHRDL1 COL14A1 COL15A1 COL1A1 COL4A2 COL6A2 CST6 CTSA CYB5R2 CYP4B1 DCLK1
DDX21 DGKD DLC1 DNAJA3 DNAJB2 DOCK9 DST EDN3 EEF1A2 EGFL6 EIF5B ENPP2 EPB41L3 ESYT1 FABP4 FADS3 FAM50A FBXL12 FCER2 FGF13 FKBP4 FNDC3B FZD2 G0S2 GABRE
GABRP GAL GALNT7 GAREM1 GNAS GOLGA8A GOLGB1 GOLM1 GPR87 GREM1 GRIA2 GTPBP2 HBP1 HMOX1 HSD17B2 HSPA1A HSPA4 HSPA9 HSPB8 IFI44L IGF2BP3 IGF2R IL6 INPPL1 IRAK1
IRS2 ISG15 ITGA3 ITIH5 ITPR3 ITPRID2 JAK1 KANK2 KCNK3 KLHL41 KRT14 KRT17 KRT7 L1CAM LAMB3 LAP3 LEF1 LIMCH1 LMO3 LRRFIP1 LUM LY6E LYPD3 MAEA MAF
MAN2A1 MAP7D1 MAPK6 MAPKAPK2 MET MGLL MGRN1 MID1IP1 MKNK2 MMP2 MSX1 MT1M MX1 NAV2 NBPF10 NCOR2 NEFH NES NFATC3 NID1 NIT1 NTRK2 OBSL1 OLFM1 ORC1
OSBPL10 P4HB PAFAH1B1 PAX5 PBXIP1 PCDH9 PEG10 PFKFB3 PIGG PLEKHA5 PLTP PLXND1 PMP22 PNISR PNN PPL PPOX PRAME PRDX2 PTCH1 PTN PTPRM QPCT RAB7A RASA4
RBM6 RBMS1 RBPMS REEP1 RET RGL2 RHOBTB3 RND3 RTN2 S100A2 SCD5 SCGB1D2 SCGB2A2 SEC62 SECISBP2L SEMA6A SERPINB5 SERPING1 SETBP1 SEZ6L2 SHC1 SIK3 SLC30A1 SLC38A1 SLC6A8
SLC7A5 SLTM SMARCC2 SOX11 SPINK1 SSBP2 STAT6 STC2 STIP1 STK26 STX4 SYNM TAC1 TBX3 TCTA TENT4A TENT5A TGFBI TIMP1 TNC TNNC1 TNPO3 TPBG TPD52L1 TRIB3
TRIO TSC22D2 TSPAN13 TTN TUBA4A TUBB2B VAMP1 VEGFA WDR13 YBX3 ZFP36L1 ZHX2 ZNF281 ZNF638 ZNF83

Gene list: CDC42EP5
